Organism: Homo sapiens
Source: Harmonizome dataset Tahoe Therapeutics Tahoe 100M Perturbation Atlas
Set type: drug perturbation
Association: gene-drug perturbation associations by differential expression of gene following drug perturbation
Measurement: gene expression by RNA-seq

Increased expression (100):
RPL3, TXNRD1, FLNB, ADAM10, PDE4D, EEF2, PYGB, SMYD3, ERO1A, TBC1D5, ZNF292, DOCK3, PPP3CA, CITED2, TXNIP, PLPP3, PKM, ITGB1, ZNF608, SHC1, AMOTL2, PRELID2, PIWIL1, YEATS2, GSE1,
IMMP2L, BCAS3, MON2, EZR, CCNL1, DSCAM, PPP2R2A, ITFG1, HIVEP2, USP34, ATXN7, MLLT10, CDC42BPA, ZNF638, HDAC9, SBF2, FBLN2, PRDX2, RTN4, CD47, ADAM9, NBAS, SPATS2L, TGFBR3, SPRY4,
MAP3K14, CTNNB1, MBD5, TBK1, PRRC2A, GIGYF2, LOXL3, ARRDC3, ANKRD36, PTBP2, PCBP2, RNF111, SRPK2, KMT2D, PICALM, LRCH1, AKAP9, SDK1, SRSF3, DOCK1, LUC7L3, BTBD9, MPRIP, SAMD4A, UBE2E1,
CEP192, ARFGEF1, TMEM14B, TNRC6A, ANK2, CORO1C, TRIM25, SS18, PLEKHA4, MSI2, PRKRIP1, TRIO, SYCP2, NUMA1, AHCYL2, OSMR, KRIT1, MLLT3, NUP58, PCM1, NAV2, PHC3, SLC2A13, TRA2B, LRBA

Decreased expression (100):
PTMA GAPDH PDE4B HSPA5 CPED1 RPS8 B3GALT1 RPS6 HSP90B1 TPT1 INPP4B HSP90AA1 BMP10 TMSB4X RPL31 RBMS3 AHNAK VCL RPL35A CAMKMT RPL37A RPL34 RPLP1 RPL12 SCD
RPL26 TNFRSF11B DLG1 HSPB1 NAP1L1 HSP90AB1 CALM2 MTHFD1L TM4SF1 EBNA1BP2 RPLP2 RPL19 NPAS2 SLC38A2 RPL7A ENO1 NBEA RPS23 RPS27A ARL4C RPL37 HSPH1 RPS25 SSBP2 TPM4
CANX RSL1D1 DIAPH3 PDE7B RPS12 RPL23 EPS8 RPS24 RPL9 HSPD1 RPL7 UNC13A GNB1 S100A4 RPS19 EIF1 KPNB1 GALNT5 MYOF ACTG1 RACK1 RPS11 ANXA1 RPS14 SLC5A3
RPL38 ZEB1 NPM1 S100A10 RPS13 AEBP2 CACNB4 RPS29 RFC3 NUFIP2 ANLN MINDY2 EFNA5 RPL36A RPL17-C18orf32 MYL12B PGK1 NFE2L2 CCND1 RPL35 YWHAZ IARS1 TAS2R14 LPP RPS16

Set: AZD1390_SNU-1
AZD1390 perturbation in SNU-1 cell line (Tahoe Therapeutics)
